Organism: Homo sapiens
Source: CM4AI KOLF21J CRISPRi Gene Perturbation Atlas, Harmonizome

Up-regulated genes (261):
UBE2D4, PTH2, SYNGR4, CYTH1, IRX1, TMEM45B, AANAT, MFN1, THEM5, TAS2R4, CYP2A13, ODF1, ZNF793, MEIOSIN, CNTNAP3, CCN5, WFDC13, PXDC1, WDR64, LCN12, ALOX15, EIF2AK3, ARR3, HPCAL4, ZNF830,
BARX1, REEP5, TGM6, E2F5, P2RY6, ZNF184, GREP1, STK32B, GYS2, MCEE, LIMCH1, TAS2R50, KCNJ2, ALDOB, RASA4, GRXCR2, SOWAHB, NACA2, OIT3, KLHL6, SERPINB3, AIFM2, DPRX, TTLL8, GMNC,
KIF2B, NDE1, GET4, C20orf144, HTR4, RBM15, NPIPA6, RNF13, SLC28A2, PSTPIP1, PDZD9, OXCT2, TMEM176A, ZNF285, TMPPE, SAP130, MAL, TIMM23, CEACAM8, GNAL, CCDC183, POMC, CWC25, OLAH, NYX,
MYL6, OR56A3, TSKS, ITGAL, UCK2, KCNIP3, NLRP6, ORM2, SGCA, APOA1, CYP26A1, MS4A13, CRYGB, ATP9B, HBA2, SERGEF, GPR75, NOMO3, MIGA2, MAGED4, FAM181A, FGR, SAMD15, STAP1, COLEC11,
NR1D1, POU3F3, LSR, OR52N4, B4GALNT1, PRSS3, PDCD6IP, SMCO3, PALB2, BTC, CFHR3, HHATL, DRICH1, JPH1, IGSF8, SLC6A2, CEP78, SPMIP10, CLEC19A, TTLL13, FRMPD1, DMRT2, PCDHA1, IL10RB, MYF5,
WNT3A, SLC46A2, GATA5, TLDC2, SPSB4, USP33, C2orf66, SRPRA, CCDC138, IMMP2L, PIK3C2G, GNG5B, SLFNL1, ZCCHC18, WDR93, DNAH8, RPIA, HJV, SPECC1, FBP1, SPINK2, OPTC, CNTFR, PAX3, PAM,
IGFL3, RNF39, PCP4L1, IRAG2, RNF227, SLCO2B1, NAA30, TAS2R19, MS4A4E, SMIM35, PRSS55, C17orf113, OVCH1, PGR, SKOR1, RFPL3, AGR2, LCN2, GNRHR, SLC25A45, TGM4, NEO1, PROZ, SERTM2, CD8B,
APOBEC3A, IFNK, TECPR1, CLIP4, ADAM8, EFCAB9, DNAI7, CPEB2, GPRASP1, PCARE, MS4A6E, CLEC6A, TCAF1, BOLL, AIFM3, NBPF8, MAPRE2, FXYD3, CRYL1, PSMA8, LRRC66, LGALS14, AZGP1, CPZ, ZNF543,
MPP4, BTRC, ADGRE5, MYL10, CHI3L1, RLBP1, COPG2, TDRD1, CHRFAM7A, DNAJB14, KCNA5, CES3, RNF151, LONRF3, TMEM100, SLC7A9, EEA1, LHX8, PCDHGA11, ZNF441, TUBB8, GALP, ZBTB32, ANKRD63, TFE3,
GPRASP3, OR10A2, SYTL5, LOC114841035, MAMSTR, SPI1, EDN2, NLRP10, NANOGNB, OC90, PLAAT2, R3HDML, SELENOV, TPBGL, FAM9B, CABP5, PHF24, CMC4, SEPTIN14, DSG3, C7orf57, OAS3, ENTPD2, MNMIP1, ACTL8,
OXER1, DEFB134, SLC6A3, KLF2, UBE2B, MORN5, PIP, NCOA4, WFDC3, GRAPL, SMIM22

Silenced gene: PRR19
